Organism: Homo sapiens
Source: CM4AI KOLF21J CRISPRi Gene Perturbation Atlas, Harmonizome

Up-regulated genes (193):
AAK1, ACADL, ACTA2, ADPGK, AKR1B15, AKR7A3, ALLC, ALPG, AMHR2, APOA1, ARHGAP20, BPIFB1, BPIFC, BSND, BTK, BTNL9, C10orf90, C11orf21, C2orf66, CACNA1S, CALCA, CALHM1, CAPN9, CBX8, CCDC116,
CCL27, CDH10, CDH7, CDK5R2, CFC1, CHRDL2, CIBAR2, CIDEA, CLCNKB, CLEC14A, CMTR2, CNTD1, CNTLN, CNTNAP4, CRMP1, CRTAC1, CTXN3, CXCL16, DAPL1, DARS2, DEFB109B, DES, DLK1, DNA2, DNAJC19,
DSPP, DUOXA1, EIF4A2, ELSPBP1, EPO, EPS15L1, ERFL, EXOC1L, FAM25A, FAM3C, FCGR3B, FGF10, FHL5, FKBP4, FOSB, FOXK2, GARIN1A, GBA3, GBX1, GMFG, GOLGA6B, GPR37L1, GPR78, GRPEL1, GUCY2D,
H1-6, HAMP, HBA1, HES6, HIC1, HLF, HTR1B, IFIT1B, IGFL3, ITGAL, JCHAIN, KCNS1, KDELR3, LAMB3, LATS2, LCP2, LGALS4, LHX5, LILRA5, LMX1A, LYZ, MAEL, MEX3D, MINDY4B, MISP,
MT1M, MYH13, MYLK2, NANOS3, NDUFAF3, NKX2-5, NKX6-1, NKX6-3, NLRP3, NOTCH2NLB, NPAS4, NR4A3, NXNL1, NXPH4, OR13H1, OR1A1, OR52P1, OR8A1, OR9H1, OTP, PCDHA6, PCOLCE, PDE7A, PHEX, PNPLA5,
POTEA, PPBP, PPDPFL, PPP1R14C, PRELP, PRICKLE4, PRRC1, PSKH2, RASAL3, RHCG, RNASE6, RPEL1, RPF1, RPLP0, RPLP1, RPS27A, SCN3A, SCNN1B, SEC63, SELP, SEPTIN12, SGK1, SLC22A13, SLC22A9, SLC46A2,
SLC6A1, SMCO1, SNRPN, SNTB1, SPANXN4, SPATA3, SPINK13, SPMIP10, SPMIP11, SRPK3, SUPT6H, TBC1D3L, TBX15, TEX11, TEX38, TEX48, TEX50, TIGD3, TLR7, TMPRSS11D, TMPRSS12, TMPRSS6, TNF, TSNAX, TSPAN1,
TUBAL3, UGT2B4, UNC45A, UNC45B, UTRN, VAMP1, VWA3A, WDR38, WIPF1, XPNPEP2, YIPF7, ZC2HC1B, ZCCHC12, ZFP92, ZNF121, ZNF503, ZNF726, ZSCAN4

Silenced gene: BLVRA
